Organism: Homo sapiens
Source: Harmonizome dataset Tahoe Therapeutics Tahoe 100M Perturbation Atlas
Set type: drug perturbation
Association: gene-drug perturbation associations by differential expression of gene following drug perturbation
Measurement: gene expression by RNA-seq

Increased expression (100):
- FN1 (fibronectin 1)
- NDRG1 (N-myc downstream regulated 1)
- IFRD1 (interferon related developmental regulator 1)
- UBR5 (ubiquitin protein ligase E3 component n-recognin 5)
- KMT2E (lysine methyltransferase 2E (inactive))
- NUP58 (nucleoporin 58)
- CD109 (CD109 molecule)
- NAMPT (nicotinamide phosphoribosyltransferase)
- CDC73 (cell division cycle 73)
- EPS8 (EGFR pathway substrate 8, signaling adaptor)
- MDM2 (MDM2 proto-oncogene)
- GPC6 (glypican 6)
- NAV2 (neuron navigator 2)
- KMT2C (lysine methyltransferase 2C)
- PTPN12 (protein tyrosine phosphatase non-receptor type 12)
- LEF1 (lymphoid enhancer binding factor 1)
- FNDC3B (fibronectin type III domain containing 3B)
- ZNF292 (zinc finger protein 292)
- POLR2A (RNA polymerase II subunit A)
- A2M (alpha-2-macroglobulin)
- PPFIBP1 (PPFIB scaffold protein 1)
- COPA (coat protein complex I subunit alpha)
- NBAS (NBAS subunit of NRZ tethering complex)
- MT2A (metallothionein 2A)
- PABPC1 (poly(A) binding protein cytoplasmic 1)
- MACF1 (microtubule actin crosslinking factor 1)
- MKLN1 (muskelin 1)
- PLA2G4A (phospholipase A2 group IVA)
- UBE2H (ubiquitin conjugating enzyme E2 H)
- RBPJ (recombination signal binding protein for immunoglobulin kappa J region)
- CCNL1 (cyclin L1)
- MRTFA (myocardin related transcription factor A)
- TMEM178B (transmembrane protein 178B)
- RBM33 (RNA binding motif protein 33)
- HELZ (helicase with zinc finger)
- LUC7L2 (LUC7 like 2, pre-mRNA splicing factor)
- INPP4B (inositol polyphosphate-4-phosphatase type II B)
- AFDN (afadin, adherens junction formation factor)
- ESYT2 (extended synaptotagmin 2)
- RLF (RLF zinc finger)
- UBA6 (ubiquitin like modifier activating enzyme 6)
- ICAM1 (intercellular adhesion molecule 1)
- SRPK2 (SRSF protein kinase 2)
- TPD52 (tumor protein D52)
- ANXA2 (annexin A2)
- APP (amyloid beta precursor protein)
- ATP13A3 (ATPase 13A3)
- TOP2A (DNA topoisomerase II alpha)
- EGLN1 (egl-9 family hypoxia inducible factor 1)
- SPRED1 (sprouty related EVH1 domain containing 1)
- TBL1XR1 (TBL1X/Y related 1)
- TPR (translocated promoter region, nuclear basket protein)
- FOSL1 (FOS like 1, AP-1 transcription factor subunit)
- CTNNA1 (catenin alpha 1)
- HIVEP2 (HIVEP zinc finger 2)
- TNPO3 (transportin 3)
- PUM1 (pumilio RNA binding family member 1)
- DSCAM (DS cell adhesion molecule)
- TFRC (transferrin receptor)
- SBF2 (SET binding factor 2)
- BRD2 (bromodomain containing 2)
- ERO1A (endoplasmic reticulum oxidoreductase 1 alpha)
- HOOK2 (hook microtubule tethering protein 2)
- EIF4H (eukaryotic translation initiation factor 4H)
- FLNB (filamin B)
- SPTBN1 (spectrin beta, non-erythrocytic 1)
- SMAD3 (SMAD family member 3)
- BBX (BBX high mobility group box domain containing)
- ZNF638 (zinc finger protein 638)
- FYN (FYN proto-oncogene, Src family tyrosine kinase)
- WDR45B (WD repeat domain 45B)
- ZNF654 (zinc finger protein 654)
- MYH9 (myosin heavy chain 9)
- IGF1R (insulin like growth factor 1 receptor)
- TANC1 (tetratricopeptide repeat, ankyrin repeat and coiled-coil containing 1)
- EEF2 (eukaryotic translation elongation factor 2)
- FBXO7 (F-box protein 7)
- PUM2 (pumilio RNA binding family member 2)
- REV3L (REV3 like, DNA directed polymerase zeta catalytic subunit)
- ADM (adrenomedullin)
- PTPRG (protein tyrosine phosphatase receptor type G)
- NT5C3A (5'-nucleotidase, cytosolic IIIA)
- HUWE1 (HECT, UBA and WWE domain containing E3 ubiquitin protein ligase 1)
- PLK2 (polo like kinase 2)
- PNPLA8 (patatin like domain 8, phospholipase A2)
- PTPRJ (protein tyrosine phosphatase receptor type J)
- PCBP2 (poly(rC) binding protein 2)
- TNNC1 (troponin C1, slow skeletal and cardiac type)
- RGS2 (regulator of G protein signaling 2)
- SPAG9 (sperm associated antigen 9)
- PDK3 (pyruvate dehydrogenase kinase 3)
- KDM6A (lysine demethylase 6A)
- PPME1 (protein phosphatase methylesterase 1)
- MBNL1 (muscleblind like splicing regulator 1)
- SLC5A3 (solute carrier family 5 member 3)
- XPO1 (exportin 1)
- EIF4A1 (eukaryotic translation initiation factor 4A1)
- NEK7 (NIMA related kinase 7)
- DYRK1A (dual specificity tyrosine phosphorylation regulated kinase 1A)
- NUMB (NUMB endocytic adaptor protein)

Decreased expression (100):
- VIM (vimentin)
- GAPDH (glyceraldehyde-3-phosphate dehydrogenase)
- MAGI2 (membrane associated guanylate kinase, WW and PDZ domain containing 2)
- IGFBP5 (insulin like growth factor binding protein 5)
- SERPINE2 (serpin family E member 2)
- HSPA5 (heat shock protein family A (Hsp70) member 5)
- NLGN1 (neuroligin 1)
- HSP90B1 (heat shock protein 90 beta family member 1)
- S100A6 (S100 calcium binding protein A6)
- IMMP2L (inner mitochondrial membrane peptidase subunit 2)
- IGFBP3 (insulin like growth factor binding protein 3)
- TMSB10 (thymosin beta 10)
- HLA-B (major histocompatibility complex, class I, B)
- VGF (VGF nerve growth factor inducible)
- PTMA (prothymosin alpha)
- DCT (dopachrome tautomerase)
- TIMP3 (TIMP metallopeptidase inhibitor 3)
- MDGA2 (MAM domain containing glycosylphosphatidylinositol anchor 2)
- SCD (stearoyl-CoA desaturase)
- RPLP1 (ribosomal protein lateral stalk subunit P1)
- S100A9 (S100 calcium binding protein A9)
- IFI16 (interferon gamma inducible protein 16)
- FRMD4A (FERM domain containing 4A)
- IER3 (immediate early response 3)
- AKAP12 (A-kinase anchoring protein 12)
- PITPNC1 (phosphatidylinositol transfer protein cytoplasmic 1)
- ACTG1 (actin gamma 1)
- FTL (ferritin light chain)
- PTPRD (protein tyrosine phosphatase receptor type D)
- RPS8 (ribosomal protein S8)
- PCDH7 (protocadherin 7)
- RPL37A (ribosomal protein L37a)
- OXR1 (oxidation resistance 1)
- TPT1 (tumor protein, translationally-controlled 1)
- CTTNBP2 (cortactin binding protein 2)
- RPL35A (ribosomal protein L35a)
- DCBLD2 (discoidin, CUB and LCCL domain containing 2)
- RBMS3 (RNA binding motif single stranded interacting protein 3)
- HLA-A (major histocompatibility complex, class I, A)
- ARPC1B (actin related protein 2/3 complex subunit 1B)
- CD63 (CD63 molecule)
- MTDH (metadherin)
- RHOA (ras homolog family member A)
- MARCKS (myristoylated alanine rich protein kinase C substrate)
- HILPDA (hypoxia inducible lipid droplet associated)
- NPC1 (NPC intracellular cholesterol transporter 1)
- TMTC2 (transmembrane O-mannosyltransferase targeting cadherins 2)
- PLIN2 (perilipin 2)
- TMEM158 (transmembrane protein 158)
- RPLP2 (ribosomal protein lateral stalk subunit P2)
- SDC2 (syndecan 2)
- MMP16 (matrix metallopeptidase 16)
- RPL34 (ribosomal protein L34)
- RRBP1 (ribosome binding protein 1)
- MACROD2 (mono-ADP ribosylhydrolase 2)
- S100A10 (S100 calcium binding protein A10)
- PLCB1 (phospholipase C beta 1)
- RPS24 (ribosomal protein S24)
- SCFD2 (sec1 family domain containing 2)
- PRKRIP1 (PRKR interacting protein 1)
- CTSD (cathepsin D)
- EHBP1 (EH domain binding protein 1)
- RPS12 (ribosomal protein S12)
- ZNF704 (zinc finger protein 704)
- RPL26 (ribosomal protein L26)
- FAM162A (family with sequence similarity 162 member A)
- TAGLN2 (transgelin 2)
- PERP (p53 apoptosis effector related to PMP22)
- MAP1B (microtubule associated protein 1B)
- IFI6 (interferon alpha inducible protein 6)
- EIF1 (eukaryotic translation initiation factor 1)
- ARPC2 (actin related protein 2/3 complex subunit 2)
- RPL23 (ribosomal protein L23)
- RPS29 (ribosomal protein S29)
- RPL30 (ribosomal protein L30)
- GNAS (GNAS complex locus)
- CCND1 (cyclin D1)
- ITGB8 (integrin subunit beta 8)
- RPS15 (ribosomal protein S15)
- LDHA (lactate dehydrogenase A)
- GDF15 (growth differentiation factor 15)
- TAS2R14 (taste 2 receptor member 14)
- PNRC1 (proline rich nuclear receptor coactivator 1)
- HMGB1 (high mobility group box 1)
- LINGO2 (leucine rich repeat and Ig domain containing 2)
- MXI1 (MAX interactor 1, dimerization protein)
- RAB2A (RAB2A, member RAS oncogene family)
- RPL12 (ribosomal protein L12)
- GHR (growth hormone receptor)
- RPL9 (ribosomal protein L9)
- FBXL7 (F-box and leucine rich repeat protein 7)
- BICD1 (BICD cargo adaptor 1)
- RPL8 (ribosomal protein L8)
- BACE2 (beta-secretase 2)
- KTN1 (kinectin 1)
- RPS3 (ribosomal protein S3)
- CANX (calnexin)
- POM121C (POM121 transmembrane nucleoporin C)
- PFKFB4 (6-phosphofructo-2-kinase/fructose-2,6-biphosphatase 4)
- UQCRB (ubiquinol-cytochrome c reductase binding protein)

Gene set: Rucaparib (phosphate)_C32
Rucaparib (phosphate) perturbation in C32 cell line (Tahoe Therapeutics)
